Organism: Homo sapiens
Source: Enrichr library Sciplex Drug Perturbation Signatures 2025
Set type: genes differentially expressed after treatment with a drug or compound
Resource: https://jaspar.elixir.no/

Up-regulated or higher (500):
LYPD6, FBH1, SRPK2, NR3C2, SLC12A2, GNAI2, SNX29, CLEC16A, SLC35F5, PGM2L1, NFU1, MLLT3, TMTC2, WASL, STK24, COL26A1, SSBP2, HSP90B1, CDH18, TRIM37, RNFT2, STK39, WWOX, EXT1, GLS2,
AP2M1, SSBP3, RNF149, GOLGA4, CCNI, PSMD2, SH3GL3, ATP5MC3, CALM1, STX12, NCOA3, RALGAPA1, KDM6A, RIOK3, ZHX3, CPNE4, KRT10, MYH14, EEA1, SLC23A1, ZBTB20, MAN1A1, SREBF1, TAOK3, DNAJC1,
ACAP2, PTPRN2, ARMH1, GRB2, EML6, CCDC88A, EFNA5, TIMP2, TAF3, WDPCP, KANTR, ZNF217, KLHL29, CLIP2, RAD51B, FN1, ADAM17, GCLC, PLD3, LIMA1, OVOL2, MAN1A2, NR6A1, TRAPPC9, ZBTB46,
STX6, TBCK, BSG, MORF4L1, METAP2, UBE2E2, NME7, DST, SYT12, TTBK2, TEX2, TOR1AIP2, CADM2, RAD9A, SPTAN1, ARF4, TGFB2, GDF11, GLCE, PLEKHM3, MT2A, CRYBG1, LRP1B, BOLA1, ROBO1,
NSMCE2, TOM1L2, CYTH3, YWHAB, DHRS2, DPM1, COG5, PRKD2, APLP2, CCDC57, XPR1, SLC45A4, SPAG9, DYNC1H1, RPL3L, P4HB, ADAMTS17, AFAP1, SRGAP2, FGD6, PEAK1, NFAT5, AGTPBP1, NCAM2, KYNU,
ISG15, USP9X, CEACAM20, AKAP13, HERC4, APOD, NPC1, ADAMTS6, CAP1, PPP1R12B, DDIT3, LMTK2, NPC2, PPM1E, USP8, HERC1, MAP3K2, DTNA, PMEL, RORA, PHF14, RALGAPA2, UBE4A, SLC39A9, PDE6D,
PAG1, PLAC1, TCF7L2, CAVIN1, TBC1D9, FOXK1, WDR44, SLC26A5, GMDS, YPEL2, CD81, SIK3, MICU1, PLXNA3, L2HGDH, CCDC186, PALLD, ATG10, ATP2B1, NCEH1, SRRM3, PHF21A, TSC22D2, ZFP90, WDR70,
ANO10, MNAT1, ORAI2, SLC2A13, ARID4A, RPS5, CRIM1, DMXL2, GNS, DENND4A, NDUFV1, GPR155, BICDL1, CST3, ATP2B4, KIF3B, RDX, ZNF281, RBM6, ITGAV, TXNIP, SPTBN4, MYO9A, SUFU, ACSL3,
PCBP3, CEP112, CEMIP2, H2BC5, TEX14, DENND2C, PCDH9, FAR1, PTPN1, KIF5C, POLR2L, PIKFYVE, PPA1, HIP1, ATP6V0D1, UBE2H, PPP3CA, CLU, ANKIB1, ERG28, SMG6, MARCHF10, PLA2G12A, ZYG11B, BBS9,
MYL12A, ANKS1A, MAP1B, MARCHF6, FMNL2, CBFA2T2, CDK19, RIMS2, ACSBG1, VGF, ERBB4, TNRC6C, FBXW7, TYW1B, RABGAP1L, MICAL3, VPS13A, CRY1, ARHGAP9, TXNRD1, MAP3K5, RB1CC1, SBNO1, TCN2, H2BC8,
GRN, EGLN3, SYDE2, RNFT1, NUBPL, PPP1R13B, TMEM260, INAFM1, CLTA, KMT2C, STXBP1, INSIG1, RSU1, JPT1, LPIN1, LAMP2, CPEB4, SFMBT2, KDM5B, RTN3, FHIT, VCL, TRAK1, NBEA, DOCK4,
GRHL2, ARL13B, SLC9A1, CEP290, AGMO, HIBCH, EXOC6B, PPM1D, TMPRSS9, VDAC2, ABCG1, MUSK, HMCN1, ATP6V1A, CLEC3A, CHKA, CCNYL1, INSR, BRAF, STAT2, CFDP1, CGN, USP48, PARD6B, SENP5,
FBXO33, GHR, EPB41, SBF2, ALDOC, COX6A1, PICALM, SORT1, FERMT2, STAT3, MAP3K3, MARK4, MMAB, DCAF7, CLTCL1, SLC31A1, ELL2, TAF13, PLS1, VPS13B, ATP5F1E, CYP46A1, CERS6, AFF1, MANBA,
GCAT, PRKCSH, DPF3, RFX3, SPTBN1, SEL1L, PTGR1, INVS, NLK, NEK1, FBXL2, TENM1, MYCBP2, AUTS2, OSBPL8, PTPN13, SOAT1, GRB14, PDE5A, IL1RAPL2, HLTF, TRIM2, EEFSEC, EPHA6, TEAD1,
OLA1, SPTLC2, SQSTM1, ZKSCAN1, NXN, H3-3B, CCSER2, HELZ, PPL, FBXL18, RNASE7, FAU, H4C8, GOLM2, STAT1, CALR, SMYD3, TESK2, ELF2, SLIT2, ULK4, NCOA7, SND1, EGFL7, MAP3K13,
ABTB2, WSB1, UBR3, PIK3C2A, GM2A, OSGIN2, PPARD, ABTB3, PLIN3, HIBADH, EFCAB14, CNKSR3, GSK3B, MAN2B1, NABP1, CTNNA1, ACTG1, TNIK, FNDC3B, GPR137C, MAPK10, MFSD8, AFG2A, MARK3, MACROD2,
PARP16, ADGRV1, JAZF1, NPTN, VMP1, MBD5, ZBTB43, BCKDHB, CTNND2, COTL1, RERE, EML4, SAMD12, PCLO, BAIAP2L1, AFF4, ATP6V0A1, DACH2, GDPD1, COPE, EDA, COBLL1, CPEB3, NMNAT2, ITPR2,
KLHDC10, MPP2, ASCC3, SCD5, SECISBP2L, PIAS1, OTUD7A, CD36, USP25, AMN1, NR4A3, KNTC1, ATP1B3, TNFRSF10B, SLC25A21, TNRC6B, UBE2O, CTSA, CHST11, PRDX1, TASP1, ARHGAP26, PRKCA, RARS1, UBL4A,
PCYOX1, DAD1, NUMB, AMBRA1, TUBD1, RPS6KA5, ABHD3, ADGRL1, PTPRK, SYNJ2BP, SORBS1, LRBA, FRYL, PABPC1, TUBA1A, MIPOL1, TIMP3, SH3PXD2B, LOC112694756, ENOX1, KIF1B, GALNT11, RPL28, OASL, KPNA2,
LMTK3, PIP5K1A, HS6ST2, CNNM4, PHTF2, GDE1, ZSWIM6, ARIH1, ZER1, TMBIM6, SELENOP, SCPEP1, DNAH14, R3HDM1, SIRT2, PITRM1, CATSPERG, SLC16A10, PPP1R21, SFTPA2, MYH10, FTO, USP32, ARID5B, KIDINS220

Down-regulated or lower (498):
RAB22A, PPP4R3A, YAP1, CALCR, ANP32B, ZNF148, NCOA2, BCL2, PKN2, NECAB1, ESRP1, ARID1A, AGO2, HECTD1, SMAD3, MBTPS1, CLDN3, ARHGAP10, ZNF638, TMPRSS4, TUBB, HDGF, ANXA2, COP1, HDGFL3,
APBB2, BCAS4, MAP4K4, FAM120A, SERPINA3, TASOR2, TBC1D5, WAPL, CANX, UGDH, ITGB5, NIPBL, TUBA1B, MAP4K3, TRIM56, RAB31, SIDT1, DLG5, SLC25A24, PBX1, MYOF, MDM2, NRCAM, TRPS1, HACD2,
EIF4B, B4GALT1, MED13L, TOP6BL, CLIC4, SETD1B, IGFBP5, PBX3, LARGE1, CHD6, UBE2Z, IQANK1, PTPRA, HOOK2, KPNA6, GTF2I, SYT10, ADNP, GSE1, ECE1, ESYT2, DICER1, HS6ST3, EPHA4, UBC,
INO80, TENM3, NUCKS1, FGF13, TRIO, XBP1, YWHAZ, ATAD2, ARSG, ECPAS, ATXN7, XIAP, TFF1, ELOF1, DIDO1, KAT6B, RPL8, KIF13A, IGFBP4, SHANK2, NCOR2, NSD2, ZBTB4, ATXN2, SFPQ,
GNA14, MACROH2A1, TCF25, KRT8, AHNAK, SMARCC1, VAPB, SRSF4, CYP20A1, PRKAR1B, ANKRD11, CREBBP, KDM3B, EIF4G1, CTBP2, PHC3, NMD3, TOP2A, STC2, JMJD1C, MAZ, EVL, IMMP2L, PRLR, RMND1,
RBPMS, GATA3, SSR4, RPS6KB1, CENPF, LONRF2, KAZN, PTPRG, FBXL17, ATP8B1, RTN4, IGF1R, KDM2B, OPA3, CACNG4, CA12, ECHDC2, PRRC2B, NOS1AP, ADCY1, MRPL13, SIPA1L1, MACROD1, RASSF8, GID8,
CAPN1, METTL8, TRIM33, SDK1, PIEZO1, TMEM150C, ALCAM, UBL3, SOD2, PACS1, SEPTIN9, TP53, CBX5, SDC1, HP1BP3, PATJ, CHST15, SRRM2, GNAQ, SCD, MYBL1, WIPF1, NEBL, SASH1, ASH1L,
DENND1A, TLK1, EIF4G2, CELSR2, CTCF, YME1L1, ZNF714, MTCL2, LRIG1, FCHO2, MYH9, MBTD1, USP7, PCDH7, RPS29, PCSK6, SHISA9, HNRNPA1, DSPP, BPTF, ATP9A, ADAMTS19, POU2F1, BMP7, ERBB3,
VAV2, ZNRF1, TLK2, RPS14, PRKDC, INPP4B, RALGPS2, TSC22D1, NCOA6, LRIF1, ARTN, TNPO2, ADCY9, CSE1L, DIAPH1, PRRC2C, ARID1B, LARP4B, THBS1, TAB2, NCAPG2, BCR, LGALS3BP, GNAS, RPL15,
ANKRD17, RPS2, TNRC18, BRIP1, SYNE2, RBM47, RPL13A, SLC7A2, USP3, SUPT16H, SPOPL, MLPH, ATRX, LY6E, ENO1, YWHAE, LARP1, JUP, SVIL, MACF1, STIL, MRTFA, SUMO2, DNA2, SULF2,
AGAP1, NHS, PAN3, TNPO1, CMTM4, TBCA, COL4A5, DSTN, COX8A, PXDN, SLF2, ITGB4, HUWE1, STAG2, RERG, CENPP, ANK3, RPS3, EMP2, KPNB1, MYO1D, MAP7, SYTL2, THSD4, CRTC1,
ATXN1, CCDC170, TRIM44, CD151, BAZ1A, MTA3, LSM14A, DGKH, NECTIN2, BRCA1, SCUBE2, EIF4G3, USP34, ST6GALNAC2, CHD3, MAST4, MREG, TXN2, FNBP4, VEZT, CD63, IRS1, TAF15, CDK17, ABHD2,
ASPM, HDLBP, NCKAP5, PAWR, NR2F2, MED13, SMARCA4, SLC24A3, NSD1, STARD13, UBTF, AREG, ARHGAP11B, CHD9, TMEM164, ENTREP1, ZFAND3, PITPNC1, APPBP2, FUT8, TFF3, DDX17, RPRD2, RPS8, ZNF609,
LRP10, MAVS, PRPF38B, BIRC6, SGCG, PA2G4, SF3B3, ZZZ3, MYO5C, PUM2, ZFHX3, AK1, TPM4, NAV1, SCAF11, RPL10A, GPHN, SEMA3C, RNASE12, GABPB2, TRIP12, HSPB1, SAMD1, NUP210, RGS6,
CUEDC1, SMG1, NOTCH3, PHACTR2, PDS5B, MYO1B, DSCAM, SP3, RPS6, SPPL2A, BTBD7, ENSA, ZFP36L2, GNGT1, MACC1, PDS5A, RHOD, SCAF8, UBXN4, SPIDR, SFXN2, ARID2, SACK1B, SMIM44, DNAJC5,
TRPM7, HSP90AB1, GPATCH8, ITPRID2, ELP2, AGR2, BRWD1, CSDE1, NUMA1, MROH1, TRA2A, ENOSF1, ST8SIA6, RPL3, CXXC5, GFRA1, CUX1, BAZ2B, PUS7, EP400, KRT19, ZMYM2, DOCK1, ESR1, RNF115,
GSPT1, CDK5RAP2, PLXDC2, BMPR2, FNBP1, TAF1, KCNK1, TANC2, MYB, GREB1, DNMBP, PTPRF, EIF4A1, RPL29, BLM, PGR, NUP160, NHSL1, UNK, REV3L, PIK3R1, EPS15L1, EIF3A, JARID2, MSI2,
CTSD, LDLRAD4, NRIP1, CCND1, SET, ZMYND8, PPP1R12A, TMCC1, ZMYND11, ERBIN, DCDC2, LPP, BAZ1B, SNTB2, SLC39A6, DNMT1, MTHFD1L, CCNY, NRP1, SH3RF1, FZR1, FANCL, CELSR1, NUP153, PRR11,
CYB561, CDC42SE2, SMIM14, TAF7, ENPEP, SLC38A1, PLCB1, MAML3, ARHGAP35, FANCI, KRIT1, TPD52L1, LCOR, KMT5B, IMMT, RHPN2, MALRD1, SENP6, RNF169, TET2, KRT80, PTMA, LRP5, MKI67, N4BP3,
S100A11, PBRM1, HNRNPU, TMSB10, SRGAP1, TCF12, GAPDH, DDX6, CDV3, SCAI, NPAS3, THOC7, SPTSSB, NPNT, TMEM64, PMEPA1, KRT18, CPA6, RHOBTB3, RBM39, ILF3, ARSD, NRF1

Gene list: MCF7 QUISINOSTAT 10NM 24H
